Organism: Homo sapiens
Source: Harmonizome dataset CM4AI KOLF21J CRISPRi Gene Perturbation Atlas
Set type: gene perturbation
Association: gene-gene perturbation associations by differential expression of gene A following perturbation of gene B
Measurement: gene expression by RNA-seq

Increased expression (356):
STARD3, TMEM242, INPP5J, MMP23B, SNTG1, TTC33, ABHD17A, H1-0, FRRS1, TLCD1, CCDC28B, CAMSAP3, CELF5, ARAP2, CDH20, ICA1L, ZNF709, ZMYM5, WNT5A, CDR2L, CATSPER2, ANKRD18A, ZNF90, COQ7, RAB23,
EXD2, ADORA2B, PHKG2, KCNE5, CHAC1, SH3RF2, FASTKD3, MX1, HAS1, PFDN2, MAN1B1, TNFSF11, TGFB1, HECTD3, HERPUD1, ZNF614, ARRDC2, SDR16C5, SENP3, FTCD, PARP16, CA3, TRIM47, DERL3, TRIM34,
NEDD4, SSH3, DGKA, MIXL1, PRSS27, ABCC10, TBL3, PIEZO1, PSD2, RDH10, MMRN2, GMPPA, NBPF10, STK38, TMEM82, CYB5D1, BHLHE41, SCAMP3, FAXC, YIPF7, NPTX2, L3MBTL4, ASGR1, ATG4D, ARMC5,
ZNF664-RFLNA, DNAAF3, STK32A, PARS2, IZUMO4, OR2A5, SPSB1, ZNF174, RHBDL2, C1orf216, SCN7A, CCDC120, ZNF582, CACNG4, PABPC5, KNDC1, RNF14, LDHD, ST3GAL1, CAPN10, COX7B, NSF, ZNF579, PHLPP2, CDK5,
SLCO4A1, SLC9A9, GAS7, FPGT, PRADC1, MAF, LZTS1, TMEM265, FOSL1, SERTAD1, IRF1, HIVEP3, MALL, STPG1, WNT9B, TMEM245, ZNF469, DMAP1, MAP7D2, CNTNAP5, CCDC102B, DRICH1, ZBTB48, SLC35A4, DUSP19,
RAP2A, PEX14, MEF2D, TCL1B, RALYL, PINLYP, GRHL1, PLEC, C7orf25, AJUBA, ALG1L2, NPR1, TOR4A, BPGM, ZNF202, LRRTM3, VWCE, CYTIP, PPARGC1A, ZNF665, NDST2, SYT17, MCAM, IL19, MARCHF9,
BAP1, P2RX1, TP53I11, PROK2, SLC31A2, GALNS, CFAP44, AP5Z1, FAHD2A, TOM1L2, CHIT1, KCNV2, CLBA1, SORCS2, SPATA45, ERICH6B, ADAM8, DVL2, OTUB2, CALB2, TMED6, KDF1, HUS1B, ATP6V1E2, MAGEE1,
INKA1, PHF2, RASGRP4, MUC12, ABCB6, TENT5D, RGS5, RIBC2, ZNG1F, IGSF10, NBPF26, TMUB1, TSPAN11, CDADC1, GBX2, KCP, ZNF605, NKAIN4, COBLL1, SLC67A1, AOAH, SCRIB, SCD5, SHOC1, CCDC192,
SLC4A5, UBALD1, BBOX1, LSMEM2, SCUBE3, RRP8, LRRC9, CHST15, SPDYE10, SPDYE12, RSKR, PEX11G, ABAT, EMX1, NRBP2, SP110, PIAS4, FOXO4, FOXO6, GOLGA6L10, GPR39, LAT2, ZBED8, GEMIN7, CYP4Z1,
PEX11A, PIK3C2B, FKBP2, ADGRF3, ASAH2B, INPP5E, SNX16, ARL4C, GDAP1L1, POLM, EPPK1, TRMT10B, LANCL2, RARRES1, DNAH7, KCTD6, NXF1, SLC2A4, FMO3, INPP5K, SUN1, SUN3, CRYBG3, FNDC4, REXO5,
RHPN1, NEMP2, FAAP24, RUBCNL, EFCAB7, PLXNC1, SV2A, KIF9, FAM222B, GCOM1, PCP4, H2BC9, NRK, TFAP2C, TRMO, ZNF823, STAT4, DNAJC27, C4orf51, PRSS53, TMEM54, KPNA7, OMG, ZP3, SKAP2,
NEK5, KLF4, RRP1B, TAFA4, FZR1, NOMO3, FRMPD4, WDR90, FBXL2, SLC27A3, RHEBL1, RND1, SLC35B2, BCL7B, KIF20A, TNS1, NR1H3, FXYD7, NMI, IFNLR1, PTPN9, RAPGEF4, IFT140, ADAT2, MECP2,
PPP4C, TSNARE1, HILPDA, RBM38, PKIG, ADGRG5, PLPPR1, RYR3, NDST1, CILK1, SPIB, SUPT5H, TSPYL4, TARS3, CIAO3, TUBG2, HDAC8, SUFU, MRPL42, DEPDC4, SLC19A2, TACR3, MVP, TRAF6, OSMR,
CISD3, NDUFA10, SLC35A3, ZNF510, MOCS3, PLAUR, LRRC51, CARMIL2, KCNQ1, MTCL1, ZNF839, HACD1, SLTM, PDZD2, SEC23B, ALDH6A1, MICU2, TRAK2, CEMIP, LOC728743, ZNF687, PPP1R18, MSANTD3, AUH, NUDT11,
HSDL2, DCTN3, EXT1, CELSR2, SLC67A2, SALL4

Decreased expression (299):
DENND2A, SLC25A39, EIF2AK2, GPX8, TSPYL1, NRP2, MICAL3, DCTN5, TIMM8A, MYSM1, ATP1A2, PRPSAP1, RMDN1, PLPBP, APPBP2, SAP30BP, RNF41, SFI1, SRRD, TYRO3, ANKRD9, SERPINB1, FTSJ3, CENPX, IRF2,
QTRT2, RAD51, PALS1, CHAC2, PGGT1B, REXO4, TMEM69, ST3GAL6, ZNF622, TAF5, RBFOX2, ACO1, PACRGL, CEP76, PSMD9, TMEM126B, LMCD1, SNX13, PRDX2, HLTF, RANBP9, FXYD6, ARHGAP10, FIS1, RBFA,
CLMB, GOPC, CENATAC, TOP1MT, MARK2, GAK, OSBPL2, CSKMT, MED27, SMARCAL1, SYN3, LRSAM1, CARS1, TLE5, TMEM170A, ACOT9, EIF3A, ANGPTL1, MYOF, NBPF19, SACK1B, ZDHHC4, CTR9, NUB1, ERCC2,
BAK1, XDH, PPCS, MSTO1, CCDC69, NCAM2, TMEM177, DNAAF2, ACOT8, CDKN1A, SURF6, STAM, CPSF4, FBXW9, TACC2, PRTFDC1, KLHL21, VPS37C, ERCC6L, FN3KRP, CD302, TMEM39B, ZBTB8A, ZNF417, MARCHF5,
TMEM161A, AGAP6, EEF1AKMT1, HS6ST3, COMMD6, DCTN1, PRR36, SLC35H1, TBC1D10B, HSPA1A, TIPE1, STAT2, METTL25B, CHFR, SNN, SGSM3, GGA3, BEX5, TMEM163, PWWP2B, ZNF300, PLA2G6, C20orf96, CST3, TCEAL3,
PPP1R14A, SORBS3, MTRES1, TMEM259, TMEM223, ARL2, CHERP, DIS3, SLBP, QARS1, ZNF10, MTCL3, APOOL, DOLPP1, SAMTOR, ZNF587, TSHZ3, ASF1A, MIGA2, UPF1, MAK, MSRB2, POLDIP2, TTC31, MGRN1,
ZNF8, SNIP1, ADGRA3, TSPAN7, ORC5, ANKRD36C, UFD1, GOT1, AMMECR1L, FBXO36, FLT1, RALGPS1, NDUFA5, PHPT1, SDHD, SNX25, RAD54B, SLC35E2B, PPA1, NME3, ZNF852, SLC12A7, SPOCK3, NUCB1, LRRCC1,
FBRSL1, RBM41, FURIN, C1orf56, AP1B1, ESRP2, RELL1, ZNF20, JCAD, PEX5, IRF3, FAM234A, SF3B4, GPR161, ARFGAP1, PTEN, CYB561A3, MTMR8, FAM162B, SCAMP2, SCAMP5, DUSP5, SYT13, THAP12, CRTC1,
MLLT1, ADHFE1, SPRYD4, GPR19, COPS7A, HDAC6, ZNF546, DENND4B, FIGNL2, ZSCAN2, SAMHD1, FAM174B, ZKSCAN5, BAG3, LOC730098, FADS2, STARD4, ZNF737, HARS2, FLCN, HSD17B11, KLHL2, DAGLB, SLC35F2, HSPA4L,
NFKBIB, AMT, LRP4, CHRNA5, AADAT, FAM219A, HPSE2, NEDD1, POLR3B, ZSCAN10, FHDC1, SALL1, ZNF784, HSPA1B, CSTF2, MADD, ZSCAN29, PLXNA1, TCEAL7, CAPG, ZFYVE26, NECAP1, TTLL3, TMEM214, ZNF613,
CD2BP2, GABRA5, IFT172, KATNAL1, CABLES1, ZDHHC2, PRSS48, N4BP3, HLA-DOA, HIC2, SNX18, RDH13, FAM199X, POLR1C, TCF15, PVALB, CREB3, GLE1, ANG, NR4A1, SLC25A22, BLOC1S1, GSKIP, NPRL3, RTL8C,
NTAQ1, ZNF215, NMRK2, KCNQ3, NAALADL2, VAT1L, CHMP4B, PPM1K, CGN, RWDD4, PSMB1, DTD1, TMEM168, RREB1, PLEKHM2, AKAP8, ZIC3, POLD2, PIK3R3, DDA1, MARCHF1, CLPTM1, PNPLA4, RASA1

Set: RPL15
ribosomal protein L15. Ribosomes, the organelles that catalyze protein synthesis, consist of a small 40S subunit and a large 60S subunit. Together these subunits are composed of 4 RNA species and approximately 80 structurally distinct proteins. This gene encodes a ribosomal protein that is a component of the 60S subunit. The protein belongs to the L15E family of ribosomal proteins. It is located in the cytoplasm. This gene shares sequence similarity with the yeast ribosomal protein YL10 gene. Although this gene has been referred to as RPL10, its official symbol is RPL15. This gene has been shown to be overexpressed in some esophageal tumors compared to normal matched tissues. Alternate splicing results in multiple transcript variants. As is typical for genes encoding ribosomal proteins, there are multiple processed pseudogenes of this gene dispersed through the genome. [provided by RefSeq, Nov 2011] (NCBI Entrez Gene Database, 6138)
